Set: GSR
Species: Homo sapiens
Database: Harmonizome dataset LINCS L1000 CMAP CRISPR Knockout Consensus Signatures
Description: glutathione reductase. This gene encodes a member of the class-I pyridine nucleotide-disulfide oxidoreductase family. This enzyme is a homodimeric flavoprotein. It is a central enzyme of cellular antioxidant defense, and reduces oxidized glutathione disulfide (GSSG) to the sulfhydryl form GSH, which is an important cellular antioxidant. Rare mutations in this gene result in hereditary glutathione reductase deficiency. Multiple alternatively spliced transcript variants encoding different isoforms have been found. [provided by RefSeq, Aug 2010] (NCBI Entrez Gene Database, 2936)
Link: https://ncbi.nlm.nih.gov/gene/2936
Set type: gene perturbation
Association: gene-gene associations by differential expression of gene A following perturbation of gene B
Measurement: gene expression by L1000 assay

Increased expression (249):
RPS4Y1, FCGBP, IKZF1, PTGER4, PUF60, RB1, A2M, HEY1, CX3CR1, IFI44L, KRT14, TYRP1, SLC4A4, PMM2, SFN, KCTD12, MPPED2, ACD, FOXF1, MECOM, CP, SELE, SERPINB5, ACTG2, AKR1B10,
PKD1P1, COL6A2, C3, RGS5, AGAP1, FN1, CD34, KDM5D, PTGS2, SYT11, SPATS2L, SLC12A2, MAGEA3, CD14, COG2, MGP, HMGCS2, NPIPA1, BRD4, MEIS2, NBPF10, KRT23, TOX, TMEM176B, SPEN,
CYC1, MAGEA4, PRAME, MUC2, CXCL8, TGFBR3, SOBP, PMP22, MCAM, VSIG4, GPX2, LCN2, FNBP1, PLA2G2A, PRR7, EDNRB, SLIT2, GPM6B, MYH11, DHRS2, RELN, KLF5, ALOX5AP, ITM2A, NRCAM,
EIF1AY, SCRIB, PLEKHB1, MTUS1, IL13RA2, KRT20, MRPS30, TRIM29, H2AX, S100A2, LPP, DCT, SYNM, LAMA4, CPSF1, PTPRN2, CLCA1, PROM1, RNF130, FOXD1, TACC1, LAPTM4B, COL6A1, DMD, SCD5,
AHCYL1, F2R, LGALS4, DNAJB6, CRABP1, INSM1, NPEPL1, FABP1, UBE2S, APOLD1, RHOBTB3, DGAT1, TWIST1, S100B, TNFAIP2, FGFBP1, FEZ1, HNRNPAB, DSTN, ATP8B1, ZKSCAN1, KIF3B, KRT10, LEF1, TMEM176A,
IGFBP2, KLK5, DSP, CSF1, LCP2, MAOA, RGS1, NCALD, DDX3Y, UGT2B17, CFH, L1CAM, SCRG1, FXYD6, S100A4, PRNP, KRT5, ANKRD11, UBE2E3, NID1, PLTP, STAB1, SRPRA, MAGEA12, HMGCS1,
STIP1, FOXC1, PMP2, PITX3, EMP1, BACE2, CANT1, DPP8, ADORA2B, LMNA, SDHA, ZW10, SMTN, CXCL1, PRKCSH, TUBB4B, SRRT, ADAMDEC1, CST3, UBR5, SETBP1, TIMP3, ALAS1, ARHGEF40, ASXL1,
MMP2, PTHLH, LGR5, S100A10, QKI, PEG10, CHD7, RXRA, ADAMTS1, KLF9, HSPA5, PABPC3, JAG1, AOC1, LGALS3BP, TUBB2B, DCHS1, PI3, PLXNA1, NOTCH1, EIF5A, MAB21L2, CLEC3B, CRK, XAF1,
PCDH9, GAB2, CDK2AP1, MAST4, COPA, KLF7, ISG15, ATP1A1, FAM171A1, TLR4, MBNL2, HIRA, C1QA, MAPRE2, OXA1L, CXXC1, CSNK1E, PTPRM, TEX261, LRRFIP1, MX1, SLC23A2, HSPG2, B2M, ACSL3,
NXF1, KCNMB1, COL9A3, CX3CL1, HAS2, PTPN7, DAAM2, APOD, HMOX1, COX8A, DHFR, SDF2L1, SRSF5, ZG16, SULT1A2, BTNL8, MAL, SLC26A2, PPP1R13B, NEAT1, FAM107A, RPS6KA3, GAPDH, LTBP2

Decreased expression (250):
XIC, NELL2, ZBTB18, IFITM1, POLE2, SIRT3, WASHC4, MAP7, SLC1A1, NVL, TSPAN13, HBD, ENPP1, H2AC6, BLNK, SLC30A1, SFRP4, PAK1, PPBP, AHSP, TBC1D9, DEPTOR, DNAJC12, LXN, TLCD3A,
DAXX, CADPS2, SIK1, PDCD4, MKNK2, ASPN, CSGALNACT1, BTG2, STK26, SERPINI1, IDO1, PTGES, GPNMB, MPP1, TXNDC9, FGF13, COMP, EDNRA, QPCT, COL5A2, RARRES2, COL11A1, CDK14, CD36, OSR2,
COL10A1, CXCL9, ALAS2, ESR1, VAMP8, NPY1R, CPA3, AHNAK2, G0S2, LRRC15, GSAP, MFAP3L, MS4A1, ECM2, ZNF185, CYRIA, TCL1A, SLC7A8, PTGER3, SLC38A1, LSM5, GZMK, PRSS8, NUP58, PRKAR2B,
CD52, PCLO, MOCOS, SLC19A2, GPRC5A, MTCL1, KCNS3, CA11, LIPT1, ABHD6, IL15, NSDHL, PDZK1IP1, C3orf52, CRISP3, PYCARD, GALNT7, RETREG1, BLVRB, RAPGEF2, MCUB, SYT1, CLIC2, ETS2, SELENBP1,
PLAAT4, SERPINF1, AQP9, GAS1, CEP15, WNT5A, ACTA1, EPB42, STOM, ALCAM, OSBPL10, COL4A5, TMC5, H2BC12, BTF3P11, CCL5, ISG20, GCHFR, BANK1, PPM1H, PLEKHF2, BID, LBH, THY1, CFB,
C1orf115, BASP1, RLIG1, CEL, AQP3, SLC44A4, EHF, MOSPD1, CD8A, COBL, ITGA4, GSTM3, CD55, CLIC3, KLF10, CXCL12, TGIF1, ADGRG2, CDS1, CNIH4, ANXA4, SNAP25, WASF1, PF4, MYO1C,
YPEL5, GRB14, HOXC6, SLC39A8, TAP1, SORD, SLC4A1, DIO1, SERPINB9, OSBPL8, GCA, GULP1, PLAU, NAV3, SSX2IP, CXCL13, YIPF1, OLFM1, AP3S1, GPRASP3, PRPF40A, XK, PDGFA, LZTFL1, CRYM,
KLHL9, PTPN4, PLEK, TNFAIP6, MME, FKBP3, SERPINB1, ARMCX1, GSTP1, IRS1, POLR2D, PPIC, UGP2, PLA2G7, CDCA4, CCNG2, TMEM243, MYL1, RAP2C, DUSP5, ACSM3, SCGB2A2, CDC37L1, TSPYL1, DCP2,
CDKN1C, ADM, MALL, AGR2, CCL15, SERPINB8, NRGN, CIAO3, GREB1, EAPP, COQ8A, CLDN1, CDH1, TRAPPC2, CEACAM6, SCUBE2, APOL1, WIF1, TALDO1, MDFIC, GREM1, BBOF1, HSD11B1, MFSD1, ROBO1,
DSE, TRIP6, RAP1GAP2, PSTPIP2, INSL4, RAB21, TFF1, SHOC2, TFR2, SERPING1, MARCHF8, ENO3, KLHL2, STEAP1, BDNF, CXCL14, FAXDC2, TMEM45A, SPOCK1, PDGFRL, LST1, SORBS2, PSD3, NOX4, SMC1A
